CRCGN015_MCF10A.TP53.M_24H:D10
Homo sapiens, Harmonizome dataset Carcinogenome Chemical Perturbation Carcinogenicity Signatures

metronidazole 103.49 um perturbation at 24 h in MCF10A.TP53.M (Carcinogenome)

Set type: small molecule perturbation
Association: gene-small molecule perturbation associations by differential expression of gene following small molecule perturbation
Measurement: gene expression by L1000 assay

Increased expression (30):
- AGR2 (anterior gradient 2, protein disulphide isomerase family member)
- CNRIP1 (cannabinoid receptor interacting protein 1)
- COMP (cartilage oligomeric matrix protein)
- MAST2 (microtubule associated serine/threonine kinase 2)
- WIF1 (Wnt inhibitory factor 1)
- DENND2D (DENN domain containing 2D)
- PDLIM1 (PDZ and LIM domain 1)
- EIF2B3 (eukaryotic translation initiation factor 2B subunit gamma)
- DLGAP3 (DLG associated protein 3)
- GSTZ1 (glutathione S-transferase zeta 1)
- SP3 (Sp3 transcription factor)
- TBPL1 (TATA-box binding protein like 1)
- IARS2 (isoleucyl-tRNA synthetase 2, mitochondrial)
- TRAPPC2L (trafficking protein particle complex subunit 2L)
- TLCD3A (TLC domain containing 3A)
- NUCB2 (nucleobindin 2)
- POLR3K (RNA polymerase III subunit K)
- YAF2 (YY1 associated factor 2)
- NAPG (NSF attachment protein gamma)
- GPX7 (glutathione peroxidase 7)
- PIAS3 (protein inhibitor of activated STAT 3)
- PKIG (cAMP-dependent protein kinase inhibitor gamma)
- NAXD (NAD(P)HX dehydratase)
- FAF1 (Fas associated factor 1)
- UTP11 (UTP11 small subunit processome component)
- NIT2 (nitrilase family member 2)
- NDUFV2 (NADH:ubiquinone oxidoreductase core subunit V2)
- BAG2 (BAG cochaperone 2)
- MRPL58 (mitochondrial ribosomal protein L58)
- UTP6 (UTP6 small subunit processome component)

Decreased expression (57):
RNF167, TCTA, PCNA, BASP1, CHIC2, CCNB1, HMG20B, SGK1, KIF20A, PFN1, CCNB2, CANT1, FKBP1C, TNFSF12, DDRGK1, MPDU1, IDH3B, C1QBP, COTL1, PM20D1, CNPY4, FKBP1A, ITPA, TMEM230, CELF3,
RNF19A, SLC25A11, ZBTB22, PCCB, MMP8, HTRA1, SDC2, PDCD6, CREB5, TRPV6, RNF5, ABCG4, SNRPB, CEBPE, ZNF133, PPP1R11, FPR3, CRNKL1, DERL2, TMEM254, PANK2, SLC23A1, CALCOCO1, CDS2, ITGAM,
ANKH, GJB1, SCARA3, LITAF, CTSD, DDA1, HLA-DMB
